Organism: Homo sapiens
Source: Harmonizome dataset CM4AI KOLF21J CRISPRi Gene Perturbation Atlas
Set type: gene perturbation
Association: gene-gene perturbation associations by differential expression of gene A following perturbation of gene B
Measurement: gene expression by RNA-seq

Increased expression (276):
GJA3, CELA3B, PCDHB4, CNTNAP4, NCF1, HYAL3, IL5RA, SH2D7, AADACL3, AADACL4, MUC5B, FOXR1, SLC15A5, ZEB2, CYP2E1, HRH4, LURAP1L, ZACN, NAPSA, NOTO, FGF23, SLC6A1, SLC5A7, TP73, GIP,
SPINK4, CABP4, SLC16A6, EPHX4, HSD3B7, HLA-DPA1, HMX1, MPP4, TPPP, GPAT2, KRTAP5-2, TLDC2, LHX6, BTBD16, CYSRT1, CYGB, WFDC11, ATOH7, BRICD5, DMRTC1B, CEP295NL, LILRB3, SSTR5, FAM86B2, MFAP5,
FCRL5, RGPD4, RGPD6, KIAA2012, KYNU, NUDT18, OTX1, NTRK2, PNMA6F, TRPC7, FRG2C, SPATA31C2, SPRR2F, SMLR1, SLC2A2, TMPRSS6, TMPRSS4, PIRT, MYEOV, ARMCX5-GPRASP2, F5, CLDN14, STING1, LRRC8C-DT, TNS1-AS1,
TMEM238L, AKAIN1, DUSP29, SPATA46, RTL5, TAMALIN, PLAAT4, TMEM271, SMIM38, MISP3, LAMA4, ABCA9, GATA2, GGACT, SIM2, CXCL16, C10orf67, ULBP1, ANXA10, COL6A6, C3orf80, TLE6, GGT5, MTNR1B, EFHB,
TLR1, AWAT1, SLC22A8, ATP6V1G2, LRRN4CL, HNF1B, DLK2, SHC4, TAS1R1, GTSF1, SAA1, NR0B1, ATP2B3, MYH15, NRN1, NEUROD4, SLC40A1, AQP9, AQP7, HHATL, S100Z, HSPA1L, NPFFR1, APOC2, FIBIN,
CCDC27, EMP1, ODF1, TTC9B, C11orf96, KLHL6, CDH22, CLEC7A, KLHL1, DCAF12L1, DACT3, KCNK2, DNAJB13, MR1, EDN1, SYN1, LCT, GP2, DQX1, XK, WNT7A, DAPL1, CSDC2, GPHA2, RIBC1,
CFAP126, ANAPC2, KCNA5, ARHGAP40, PCDH20, CLEC18A, SMPD1, TEX29, DMRT1, ARL13A, PTPN22, HCK, VWA3A, IL40, MS4A7, CER1, PDZRN4, PLA1A, C8orf89, GTF2A1L, NTF4, KLK2, MSR1, CCL25, ADAM21,
ABHD1, RAB7B, ANKRD33, PLGLB1, EPX, SLC7A4, GH2, TSKS, CACNA2D4, RNF222, ZBED6, APOL6, TMEM86A, TMEM187, SLC4A9, SYTL4, MMP10, CMTM5, MSANTD1, C2CD2L, PPP1R3G, GLB1L, DNAH8, MAGEB17, GREM1,
ZNF648, TTC36, POPDC2, PSG11, SLC34A1, OGN, ARHGAP10, ZZZ3, SPTBN4, DUOX1, MEX3B, TMEM259, ZFHX3, FILIP1, NPIPA6, OR2AG2, CCDC63, FSTL3, RBPJL, ZC3H11C, WNT5A, BIK, SYT12, PSMC2, C4orf46,
STT3A, DOCK3, EFCAB12, FMO3, HAVCR2, TIMM10, TOB2, RBBP6, SURF2, DDX59, ZNF428, KPNA3, FNDC7, FBXO41, TMEM200C, ZNF441, ZRANB2, CAPRIN1, PAPPA2, SPDYE2, HEYL, CALD1, ITIH4, TNS2, NIPA1,
TIGD5, EML4, HMGN4, PSMD10, SFXN4, DMGDH, NDUFA5, INSC, MIOS, ZNF516, QTMAN, ALDH2, VPS37A, LRATD1, KLC2, CAB39L, GCNT4, SLC29A3, PALS2, COL6A2, SCO2, NPHS1, EXOC8, SARDH, CUL1,
MTF1

Decreased expression (109):
DGKG, PI15, DHDH, KMO, COL6A3, SYBU, TMEM150B, SERPIND1, ESR1, F10, ARMCX6, STARD5, ENPP3, CFLAR, GPR179, ARHGDIG, ATP13A5, MAPK8IP2, BCAS1, RASSF9, CBFA2T3, GYPE, ANKRD63, PTGER2, IGSF22,
DEGS2, ADAM33, SPI1, UNC5CL, INSL3, UNC5A, PATL2, ILDR2, NFKB2, RAD9B, MTMR11, RGL4, C22orf42, NPIPB4, ADGRL4, SLC13A4, RAB40B, CLEC11A, LDHA, ZFTA, PTGR3, LDHAL6A, SCN1B, NR1I2, CRHR2,
CPNE2, SMIM30, TXNL4B, EDRF1, EPHX1, FER1L5, TMEM192, PPFIBP2, CSAD, DCUN1D3, SLC14A2, CUL2, USP15, UNC13D, CFAP52, ELN, TSC22D4, RAB42, TRIM13, SLC35B2, DPY19L2, HNRNPA2B1, RNFT2, ZFAT, ZNF75D,
ITM2A, IST1, CEND1, FLT4, PDGFRA, TYMP, CYP4X1, RUMY2, STIP1, NINJ1, CNKSR3, BRD9, EIF4B, ZNF574, MAD2L1BP, TOP2B, NODAL, CD164, ANAPC15, MECR, ZNF91, BBS7, SAMD13, ZFYVE19, ENO4,
GSTO2, CALML4, ZBTB44, COX6B1, AIFM1, STUB1, TNFAIP8L2-SCNM1, WRAP73, TAMM41

Gene list: C1QL1
complement component 1, q subcomponent-like 1.  (NCBI Entrez Gene Database, 10882)
